Gene list: DCXR
Organism: Homo sapiens
Source: Harmonizome dataset CM4AI KOLF21J CRISPRi Gene Perturbation Atlas
Set type: gene perturbation
Association: gene-gene perturbation associations by differential expression of gene A following perturbation of gene B
Measurement: gene expression by RNA-seq
dicarbonyl/L-xylulose reductase. The protein encoded by this gene acts as a homotetramer to catalyze diacetyl reductase and L-xylulose reductase reactions. The encoded protein may play a role in the uronate cycle of glucose metabolism and in the cellular osmoregulation in the proximal renal tubules. Defects in this gene are a cause of pentosuria. Two transcript variants encoding different isoforms have been found for this gene.[provided by RefSeq, Aug 2010] (NCBI Entrez Gene Database, 51181)

Increased expression (176):
BTBD16 HTR3C LSM11 NPIPA8 UGT2A1 OR2D2 SAMD15 CELA1 GJD2 SLC12A3 UNC45B TRIM77 MYOM2 PRTG GYPB TAS2R1 TAS2R13 CPLX3 IL23R FGF6 MLN NR4A3 STAP1 EPHB3 PDC
GRIFIN TDO2 SLC2A9 PAPOLB PRR29 THSD1 TMC3 XKR3 CCT7 SLC30A4 FBXL8 SACK1A FAM167A TXLNB NYAP2 PTGDR2 SLFN11 LAPTM5 GJA1 COL19A1 SYCP1 USH1G TBX20 C1orf216 NKX3-1
NXPE4 ANKRD22 SYCP3 PAX2 PDE7B KLRF1 HBA1 GJB4 ZIC4 AXDND1 SOX14 BBS5 PCDHB1 MAGEA2 PLIN4 PLIN1 IL22RA1 PTPRH MAGEB17 SMIM43 C6orf136 LRRC15 ASTL KCND3 CYP26B1
SEC14L3 IL40 PCDHGA2 C2CD4A POU2AF1 ALDH3B1 CBX8 C16orf78 TEX13D INTS10 CDH17 OR52N2 GCNT3 SPATA31G1 PPIAP39 EOMES SFTA2 LGALS9C CNR2 PCDHAC2 MYADML2 GSC2 CEP15 CD27 ATP10D
RPTN GOLGA6B PPDPFL CYP2A6 CLCA4 APOL4 APOL3 GALNT15 IL10RA AGPAT5 TAS2R41 GCSAML OR51I2 STMN4 PRCP MAGEC3 CLEC2A ABRA RIMBP2 TSPAN8 ZNF488 CYSLTR1 NFILZ CEBPA CBY2
GARIN1A AKR1B10 CBLIF P2RX7 DEPP1 ANKRD62 TBC1D2B C5AR2 POU3F2 TCIM HHIPL2 FAM13B DERL2 KHDRBS2 TUSC2 RNF220 UROD FBXO32 NDUFC1 FGF4 RAC2 CD99L2 SH3GL3 ZNF431 PDLIM2
SLC37A1 GNAZ ZBTB37 MEGF10 FBXL14 CAP2 RFT1 ADCK5 MT1F NRBF2 MAFF TMEM163 USP27X SHISA5 BFAR GGA1 CHPF2 PPP6C LATS2 CDHR3 SLC22A4 CEP350 H2AC20 IGF1 RFX2
ZNF518B

Decreased expression (100):
INSYN1, ARHGEF11, POSTN, BHLHE40, RPL3L, TDRD6, SFMBT2, PARP10, G6PD, DLX4, STX6, PMEL, ITIH2, MUSK, NLRP1, ANXA9, ALPK2, SNAP25, GABRA4, SNORC, GIPC3, CSAG3, PCDHGC3, RBM45, PLEKHD1,
COG5, IRF4, LRTM3, HCRTR1, CRB1, TMEM151A, RNF169, LRG1, OLFM1, UBC, CCDC154, DGCR6, CDH26, ALAS2, NTF4, MS4A5, DCXR, FAM47E, SPHKAP, TMED6, SLC7A9, CAPN10, KLK14, OAS3, PKP3,
RAP1B, OLFML2A, TIMM13, UNKL, TLCD3B, CYP2B6, ZNF629, CACNG8, CA3, LRFN5, ATOSA, PCDHGB7, CFAP73, ZNF324B, FBN1, CST6, APOBEC3C, DLGAP4, PPEF1, HP1BP3, EGR1, IL1RAP, CD1D, AURKB, GPC6,
NUP50, PWP1, MATCAP1, EED, MAST2, MARVELD2, LRATD1, GATAD2A, ADRM1, ATP9A, GAGE10, PRNP, PLCD3, INTS4, TSLIG1, DGCR8, IGF1R, TRMT61B, SMPD4, H2BC21, RTBDN, POGZ, SLC6A6, NBPF3, NDUFA8
